Set: CPC006 HEPG2 6H-pnu 74654-80.0
Species: Homo sapiens
Database: Enrichr library LINCS L1000 Chem Pert
Set type: genes differentially expressed after treatment with a drug or compound
Resource: https://clue.io/

Up-regulated or higher (75):
- AASS (aminoadipate-semialdehyde synthase)
- ADAM11 (ADAM metallopeptidase domain 11)
- ADH5 (alcohol dehydrogenase 5 (class III), chi polypeptide)
- AK2 (adenylate kinase 2)
- ALG8 (ALG8 alpha-1,3-glucosyltransferase)
- APMAP (adipocyte plasma membrane associated protein)
- ARL6IP1 (ARL6 interacting reticulophagy regulator 1)
- ASMTL (acetylserotonin O-methyltransferase like)
- ATP11A (ATPase phospholipid transporting 11A)
- ATP2B3 (ATPase plasma membrane Ca2+ transporting 3)
- BCLAF1 (BCL2 associated transcription factor 1)
- C11orf71 (chromosome 11 open reading frame 71)
- C5 (complement C5)
- CACNG4 (calcium voltage-gated channel auxiliary subunit gamma 4)
- CACNG5 (calcium voltage-gated channel auxiliary subunit gamma 5)
- CAPN10 (calpain 10)
- CARMIL1 (capping protein regulator and myosin 1 linker 1)
- CCDC59 (coiled-coil domain containing 59)
- CCR9 (C-C motif chemokine receptor 9)
- CDC14B (cell division cycle 14B)
- CDH3 (cadherin 3)
- CEP104 (centrosomal protein 104)
- CEP72 (centrosomal protein 72)
- CETN2 (centrin 2)
- CHD7 (chromodomain helicase DNA binding protein 7)
- CHD8 (chromodomain helicase DNA binding protein 8)
- CHKB (choline kinase beta)
- COIL (coilin)
- COLQ (collagen like tail subunit of asymmetric acetylcholinesterase)
- COQ8A (coenzyme Q8A)
- CTRL (chymotrypsin like)
- DCTD (dCMP deaminase)
- DGCR11 (DiGeorge syndrome critical region gene 11)
- DPM2 (dolichyl-phosphate mannosyltransferase subunit 2, regulatory)
- EIF1AX (eukaryotic translation initiation factor 1A X-linked)
- EIF3D (eukaryotic translation initiation factor 3 subunit D)
- EIF3M (eukaryotic translation initiation factor 3 subunit M)
- ELF5 (E74 like ETS transcription factor 5)
- FAM149B1 (family with sequence similarity 149 member B1)
- FZD1 (frizzled class receptor 1)
- GABRP (gamma-aminobutyric acid type A receptor subunit pi)
- GOLGA1 (golgin A1)
- HBB (hemoglobin subunit beta)
- HOMER2 (homer scaffold protein 2)
- HSD17B11 (hydroxysteroid 17-beta dehydrogenase 11)
- IL15 (interleukin 15)
- ITGA7 (integrin subunit alpha 7)
- ITGB6 (integrin subunit beta 6)
- JPT2 (Jupiter microtubule associated homolog 2)
- KCTD5 (potassium channel tetramerization domain containing 5)
- KIF5C (kinesin family member 5C)
- LAP3 (leucine aminopeptidase 3)
- LDB3 (LIM domain binding 3)
- LMO4 (LIM domain only 4)
- NABP1 (nucleic acid binding protein 1)
- OXA1L (OXA1L mitochondrial inner membrane insertase)
- PDE4DIP (phosphodiesterase 4D interacting protein)
- PGRMC1 (progesterone receptor membrane component 1)
- PRCP (prolylcarboxypeptidase)
- REEP5 (receptor accessory protein 5)
- SH3BP5 (SH3 domain binding protein 5)
- SIRT3 (sirtuin 3)
- SLC14A2 (solute carrier family 14 member 2)
- SLC5A6 (solute carrier family 5 member 6)
- ST8SIA3 (ST8 alpha-N-acetyl-neuraminide alpha-2,8-sialyltransferase 3)
- UTP14A (UTP14A small subunit processome component)
- VIPAS39 (VPS33B interacting protein, apical-basolateral polarity regulator, spe-39 homolog)
- ZC3H7B (zinc finger CCCH-type containing 7B)
- ZNF783 (zinc finger protein 783)
- ZNF787 (zinc finger protein 787)
- ZNF79 (zinc finger protein 79)
- ZNHIT2 (zinc finger HIT-type containing 2)
- ZNHIT3 (zinc finger HIT-type containing 3)
- ZNHIT6 (zinc finger HIT-type containing 6)
- ZSCAN12 (zinc finger and SCAN domain containing 12)

Down-regulated or lower (33):
CEP135, GINS3, PARP1, RPA1, NPEPL1, CCL22, HMBS, GOLGA2, PRKCI, SOX11, FAM135A, REEP4, CHST3, PCLAF, ATRX, LDAH, ACRV1, PPP1R14B, ELOVL6, ELAC2, C3, RREB1, GNAT1, UBR7, PKLR,
BZW1, AGGF1, BIN3-IT1, CHIC2, BNIP3, ICAM3, ARTN, CCND3
